Set: BRD-A15010982_10006350_VCAP_24.0_h_10.0_um
Species: Homo sapiens
Database: Harmonizome dataset LINCS L1000 CMAP Signatures of Differentially Expressed Genes for Small Molecules
Set type: small molecule perturbation
Association: gene-small molecule associations by differential expression of gene following small molecule perturbation
Measurement: gene expression by L1000 assay

Increased expression (31):
RGS5, 1060P11.3, CD59, ADH1B, APOD, IGFBP7, IFITM1, SPINK1, FDFT1, CDH11, TSPAN7, ECM1, SCD, QPCT, IGFBP5, JCHAIN, CTSK, SPARC, IGFBP3, LUM, SLC26A3, CD36, FABP4, SFRP4, SERINC5,
MAN1A1, FABP1, ADM, CXCL14, ASPN, EMP1

Decreased expression (9):
KRT7, TES, PLEKHJ1, TYMS, PLK2, MET, HMGB2, H2AZ1, HSPA8
